Gene set: Zafirlukast
Species: Homo sapiens
Database: Harmonizome dataset DeepCoverMOA Drug Mechanisms of Action
Description: A carbamate ester that has formula C31H33N3O6S. (Chemical Entities of Biological Interest Ontology, CHEBI_10100)
Link: https://pubchem.ncbi.nlm.nih.gov/compound/5717
Set type: drug perturbation
Association: gene-small molecule associations by differential expression of gene following small molecule perturbation
Measurement: protein expression by mass spectrometry

High expression (100):
- NAV2 (neuron navigator 2)
- ZSCAN32 (zinc finger and SCAN domain containing 32)
- PGK2 (phosphoglycerate kinase 2)
- KLHL23 (kelch like family member 23)
- MT1X (metallothionein 1X)
- VAV1 (vav guanine nucleotide exchange factor 1)
- CACNA1E (calcium voltage-gated channel subunit alpha1 E)
- FAT4 (FAT atypical cadherin 4)
- DSCAM (DS cell adhesion molecule)
- ABHD4 (abhydrolase domain containing 4, N-acyl phospholipase B)
- SAXO6 (stabilizer of axonemal microtubules 6)
- BSN (bassoon presynaptic cytomatrix protein)
- SULF2 (sulfatase 2)
- RPL35 (ribosomal protein L35)
- ZFP62 (ZFP62 zinc finger protein)
- H1-2 (H1.2 linker histone, cluster member)
- RPL24 (ribosomal protein L24)
- ERCC8 (ERCC excision repair 8, CSA ubiquitin ligase complex subunit)
- H2BC20P (H2B clustered histone 20, pseudogene)
- HNRNPA1 (heterogeneous nuclear ribonucleoprotein A1)
- TMBIM6 (transmembrane BAX inhibitor motif containing 6)
- SP100 (SP100 nuclear body protein)
- RPLP1 (ribosomal protein lateral stalk subunit P1)
- RPS27A (ribosomal protein S27a)
- RPL10 (ribosomal protein L10)
- KMT2B (lysine methyltransferase 2B)
- POLQ (DNA polymerase theta)
- RPL37 (ribosomal protein L37)
- FBXO44 (F-box protein 44)
- PRR3 (proline rich 3)
- RPL23 (ribosomal protein L23)
- ENO1 (enolase 1)
- RPS14 (ribosomal protein S14)
- MANF (mesencephalic astrocyte derived neurotrophic factor)
- RPL15 (ribosomal protein L15)
- RMI2 (RecQ mediated genome instability 2)
- NIN (ninein)
- FGF2 (fibroblast growth factor 2)
- CCDC158 (coiled-coil domain containing 158)
- NEB (nebulin)
- CFAP58 (cilia and flagella associated protein 58)
- OSBPL1A (oxysterol binding protein like 1A)
- TTLL4 (tubulin tyrosine ligase like 4)
- HNRNPU (heterogeneous nuclear ribonucleoprotein U)
- GPR161 (G protein-coupled receptor 161)
- ATP5PF (ATP synthase peripheral stalk subunit F6)
- RPS6 (ribosomal protein S6)
- PUM1 (pumilio RNA binding family member 1)
- SLC43A3 (solute carrier family 43 member 3)
- PEX7 (peroxisomal biogenesis factor 7)
- ANGPTL4 (angiopoietin like 4)
- INPP5K (inositol polyphosphate-5-phosphatase K)
- TACSTD2 (tumor associated calcium signal transducer 2)
- TUBB1 (tubulin beta 1 class VI)
- MFSD6 (major facilitator superfamily domain containing 6)
- NAP1L1 (nucleosome assembly protein 1 like 1)
- MAGEA2 (MAGE family member A2)
- RPS25 (ribosomal protein S25)
- RPL28 (ribosomal protein L28)
- ERCC1 (ERCC excision repair 1, endonuclease non-catalytic subunit)
- RPL13A (ribosomal protein L13a)
- H1-3 (H1.3 linker histone, cluster member)
- ADIRF (adipogenesis regulatory factor)
- VAMP4 (vesicle associated membrane protein 4)
- RPL23A (ribosomal protein L23a)
- GAPDH (glyceraldehyde-3-phosphate dehydrogenase)
- RPL7A (ribosomal protein L7a)
- SERF2 (small EDRK-rich factor 2)
- EIF5A2 (eukaryotic translation initiation factor 5A2)
- JPT1 (Jupiter microtubule associated homolog 1)
- POLR3K (RNA polymerase III subunit K)
- MRPL12 (mitochondrial ribosomal protein L12)
- EEF2 (eukaryotic translation elongation factor 2)
- IGFN1 (immunoglobulin like and fibronectin type III domain containing 1)
- TPM4 (tropomyosin 4)
- CES2 (carboxylesterase 2)
- C2orf72 (chromosome 2 open reading frame 72)
- RNF2 (ring finger protein 2)
- ANXA1 (annexin A1)
- NEIL1 (nei like DNA glycosylase 1)
- SASH1 (SAM and SH3 domain containing 1)
- NUCLEOLIN (nucleolin multifunctional protein)
- HSPE1 (heat shock protein family E (Hsp10) member 1)
- NFYA (nuclear transcription factor Y subunit alpha)
- PPA1 (inorganic pyrophosphatase 1)
- ACSM3 (acyl-CoA synthetase medium chain family member 3)
- LCP1 (lymphocyte cytosolic protein 1)
- CSTPP1 (centriolar satellite-associated tubulin polyglutamylase complex regulator 1)
- DUSP11 (dual specificity phosphatase 11)
- EEF1A1P5 (eukaryotic translation elongation factor 1 alpha 1 pseudogene 5)
- SCLT1 (sodium channel and clathrin linker 1)
- H3C1 (H3 clustered histone 1)
- MGST1 (microsomal glutathione S-transferase 1)
- RNF138 (ring finger protein 138)
- H1-5 (H1.5 linker histone, cluster member)
- SEMA4G (semaphorin 4G)
- COTL1 (coactosin like F-actin binding protein 1)
- MIEF1 (mitochondrial elongation factor 1)
- PTPRB (protein tyrosine phosphatase receptor type B)
- OASL (2'-5'-oligoadenylate synthetase like)

Low expression (100):
AZGP1, ECM1, SBSN, FUNDC1, MYH7B, PIP, ERICH5, ERBB3, PLAUR, BBS4, MNT, LYSMD3, FAN1, SLC25A17, ATP8B2, SEZ6L2, LGALSL, LMBR1, CCAR2, TMEM64, ABCA12, MYO18B, EEIG2, CLASP2, BTBD3,
TMEM192, HSPA8, TMEM97, ARSK, CLIC3, ZKSCAN2, PIGG, PABPN1, RITA1, JAG1, HYKK, EMP3, TRAPPC6A, CLTCL1, ZNF250, PSMD4, PARP8, CST6, COL7A1, KCTD17, OTC, PLAAT3, NR4A1, IFT70B, DNAJC24,
DXO, SLC7A2, CCDC66, ZNF35, LRP10, SGMS2, NFKBIE, CDK8, DERPC, PCNX1, CNTNAP1, TCOF1, SLC19A2, TNFSF9, ABHD17C, SLC38A1, SLC20A2, KCTD6, MYBPC1, PIWIL2, ULBP1, ZNF57, SLC12A8, CYTH1, GALNT13,
SLC1A1, SP140, UBE2J1, SERPING1, OSGIN1, ENOX1, DUOX1, SERPINI1, TMEM120B, NUDT8, ZBTB44, KDELR2, ZNF580, FXR1, TMEM184A, BMPR1B, SSH2, ZNF616, SLC26A6, SLC25A16, C2CD4C, IMMT, SERINC3, POF1B, TENT4A
